# Itdac-1

Organism: Homo sapiens
Source: Enrichr library LINCS L1000 Chem Pert Consensus Sigs
Set type: genes differentially expressed after treatment with a drug or compound
Resource: https://maayanlab.cloud/sigcom-lincs/#/Download

Up-regulated or higher (248):
AAMDC, ACKR3, ADD3, ADGRG2, ADGRG6, ADH5, AIM2, AIP, AKR1B1, ALOX5, AP5M1, APOLD1, AQP3, ARHGEF6, ARMCX2, ARMCX3, ARMCX6, ASPA, ASS1, ATP10B, ATP5ME, B4GAT1, BAX, BDH2, BEX3,
BEX4, BMP7, BNIP3L, BTG3, C7, CASP10, CCDC28A, CCDC90B, CCL20, CCL22, CCNG1, CCR7, CD37, CD55, CD81, CD99, CDK2AP2, CEACAM5, CHST12, CIB1, CLCA2, CLEC3B, CLINT1, COL4A5, CORO1A,
CPS1, CPT1A, CR2, CREM, CRK, CROT, CSRP2, CTSC, CUL4B, CXCL13, CXCL8, CYBA, CYFIP2, CYP4B1, DALRD3, DCT, DEFB1, DEXI, DHRS2, DHRS9, DHX40, DMBT1, DNAJB9, DUOX2, ECI2,
EFCAB11, EFEMP1, EMP2, F2RL1, FAM117A, FBN2, FBXO21, FCGBP, FDX1, FGB, FLOT2, FOXF1, FOXO4, FRYL, GNAL, GNAS, GNE, GOLT1B, GPRC5B, GPSM3, GRK5, GSTM3, GSTP1, HACD3, HCLS1,
HERC5, HIBCH, HMG20B, HMGB3, HMGN3, HMGN5, HMMR, HOXD1, HSD17B2, HSDL2, HSPA4L, IFI16, IFI44L, IFIT1, IFIT3, INAVA, IQGAP2, IRF4, ISYNA1, ITM2A, ITM2C, JAM3, JCHAIN, KCNJ16, KDM3A,
KIF14, KIF21B, KIF3B, KLHDC2, LAMP3, LDHB, LITAF, LMO2, LPCAT1, LSM8, MAGEA1, MAGEA12, MAGEA3, MAGEA6, MAOA, MAP3K11, MATN2, MBOAT7, MFAP4, MFF, MFSD12, MGAT2, MS4A1, MTR, MX2,
MXI1, MZB1, NDUFV1, NECTIN3, NID2, NR1H4, NSG1, NTS, NYNRIN, OAS1, OGA, ORAI3, OXTR, PAX5, PBLD, PDGFD, PELI2, PGAM1, PI3, PIH1D1, PIK3IP1, PLIN2, POU2AF1, PRKCQ, PRKD3,
PRRG1, PTTG1, QPRT, RAB13, RAB9A, RMDN1, RNF4, RPL36AL, RPP38, RPS27L, RSF1, RUNX3, S100A7, S100A8, S100A9, SALL1, SCAND1, SEC63, SEL1L, SELENOP, SERPINB3, SERPINB4, SF3B5, SGK1, SHCBP1,
SHOX2, SLC35F2, SOAT1, SPINK1, SPINK5, SRPK2, SSX1, ST6GAL1, STC1, SYNGR2, TBC1D15, TCEAL9, TCN1, TFDP2, TFPI, TFPI2, TIMM9, TIMP3, TM7SF2, TMEFF1, TMEM134, TMEM135, TMEM255A, TMSB15A, TMT1A,
TNFAIP8, TNFRSF17, TOPBP1, TP63, TPK1, TPST1, TRAPPC4, TRIM29, TTC1, TYRP1, UBE2C, UBE2S, UCHL1, UCP2, USP9X, UST, UVRAG, VAT1, VWF, WDR26, WDTC1, ZNF394, ZW10

Down-regulated or lower (242):
MYBPC1 PTPRE APOBEC3B SEH1L EIF4G3 TSEN2 CD320 TGFBI PDE8B LHFPL6 TUBB6 SLC7A1 PPM1H C1S HLA-DQA1 PSTPIP2 LGALS3 EEF1A2 LMNA NRCAM CHRNA1 SERPINB1 SLC20A1 POSTN COMP
SERPINE1 COPS7A PACSIN2 IFRD2 CD9 CUX1 SUV39H1 SPRY2 OLFML2B PDE4DIP STEAP3 SERPINF1 MAPK1IP1L MICAL2 ABLIM1 MSMB DENND5A SLC7A5 NR4A2 ACP5 FXYD3 OVGP1 TMPRSS3 ZMYM2 PMEPA1
TBX3 DEPP1 TAGLN LRRC15 ANKRD10 PLXNA2 ASNS ENPP1 GRIA2 KLF6 DLC1 IRS2 TNNC1 GBP1 MYH2 DIRAS2 CAVIN1 S100P TSC22D1 ZNF512B PUS1 TIA1 CCN2 DNAJA3 PLA2G7
RHOBTB3 SORBS2 JUN RAP1GAP2 TM4SF1 PLN MAP4K4 C1QTNF3 FOS PCLO ITGA10 FABP7 CSRP3 PRF1 BOP1 AMIGO2 MICU2 TPPP3 EFR3A CTSZ AGR2 ATF4 TSPAN4 DVL1 NFATC3
MB NRP1 GTF3A MMP7 FOSB MTCL1 KIAA0753 PYCR1 PGC LMCD1 LYZ KRT23 NTM FAP AKAP8L ODC1 FHL2 PRKDC KHDRBS3 GSAP TTN OLFML3 EGR1 COL10A1 GLIPR1
BGN EXPH5 STARD13 HPS4 DUSP5 CTSB PALLD SULF1 SLC1A3 EMP1 LUM COL6A3 STC2 INHBB PCDH9 CAMK2B TMEM158 PLK2 TPM2 MYL2 TLE1 WSB2 ENO3 TYROBP TNNC2
SFRP4 NPTXR RUNX1 METRN TEAD4 COL11A1 MYC MMP9 ALDH1A1 EPHA4 NNMT PHLDA1 ZNF586 PSPC1 LGR5 PPFIA4 CADM1 RUFY3 ACSL5 IBSP CSDE1 TSPAN7 PEG3 LEF1 S100A2
MYL1 NPIPB3 SORBS1 MMP11 MTA1 VAMP2 INHBA AK1 VCAM1 DACH1 C1QA PPFIBP1 SLCO1B3 THBD TNS3 PPP1R15A SLC47A1 PLAU ATG3 ZNF532 TNNI2 HOOK2 ASPN ATF3 KRT8
MSLN BIK CAP2 SCGB2A1 RBFOX1 MYO5C SOX9 AHNAK2 MPO PDLIM5 FCER1G PDLIM3 CKM TGM2 IL32 ESR1 CDS1 TACSTD2 CHI3L1 KCTD12 GPD1L STX1A EFNB2 KLHL41 COL5A2
SNAI2 ACTA1 CEP83 TNNT1 EDNRA TNFRSF12A CXCL9 MLPH RGS2 MMP13 THBS1 CHST15 ABLIM3 CD200 CALB1 ZBTB18 DES
